Organism: Homo sapiens
Source: Harmonizome dataset CM4AI KOLF21J CRISPRi Gene Perturbation Atlas
Set type: gene perturbation
Association: gene-gene perturbation associations by differential expression of gene A following perturbation of gene B
Measurement: gene expression by RNA-seq

Increased expression (216):
RASGRF1, BTNL8, RAPSN, ADRB1, ASB5, RESP18, SPATA25, SCN3A, ANKRD34A, GCOM1, CSF3R, ICAM1, FGL1, ESR1, ARHGAP40, ZNF831, RHOXF2, SPOCK2, SLC35G5, FGF21, HES7, ZFP57, GLUD2, MS4A4E, DUXB,
SDR9C7, ZNF575, CYP2E1, PRELP, TRIM15, NOD2, TBX15, MUC1, TTLL8, DLX4, COPZ2, RFX6, THEMIS, GALR3, ZAP70, BSX, CLEC19A, SFTPB, SIRPB2, KCNJ1, ASB17, SPINT3, PECAM1, ARSF, SPRR1B,
STRA8, TNFSF4, OR9H1, RIPK4, ADGRG7, ASH2L, FCMR, TBX10, SYT15, PNPLA1, PABPC1L2B, NECTIN4, PLAAT2, CIMIP7, TEX54, CTXND1, RHEX, SMIM31, MYMK, TMEM225B, CABCOCO1, S100G, CCR8, EXOC3L4, CLDN9,
PTPRQ, PCDHA3, PCDHA2, IZUMO4, ERAS, USH1G, SLC22A16, IL31RA, OR51B5, GJD4, SLC12A3, INSRR, TBX3, SH3TC1, MIP, MYH13, DMBX1, FABP9, PRR29, CD52, KRT15, P2RX1, CMTM5, FBXO40, SPRN,
TOPAZ1, CHRNA6, KLHL41, PTPN20, CARD9, PLGLB1, EPX, SLC31A2, SLC4A1, POTEF, MAGEA11, KCNN4, VWA3A, SERINC4, HUS1B, CYS1, URAD, FAM163A, EVPLL, P2RY12, CFI, HCRT, CCDC185, TAT, CEBPE,
ZSCAN4, KCNK4, CCDC154, PXT1, GFRAL, CHRM4, CD27, OR14A2, GRM6, SLC38A11, CD33, CEACAM20, PITX3, DMRTB1, NLRP7, ICAM2, TDO2, PCDHAC1, CPN2, EMCN, PTPN7, LRRC74B, FGF10, CTSF, SLC38A8,
ZBED6, RNF223, SIDT1, SLC10A6, ENKD1, DUSP11, IDH1, MINAR1, APOA1, VILL, ARL11, DUS4L, TAF6, ENOX1, PIGW, FOXO3B, MRPL46, OPHN1, HPD, GABRG1, LRP1, LRRC47, GCC2, CA10, ALDOA,
KLF15, UBE2V2, SH2D5, PRTFDC1, IRX1, GYS2, TENT5B, POTEJ, HORMAD2, TMEM209, BNIP3L, LAPTM4A, ZSCAN25, SH3BP4, TMEM217, SYNCRIP, GAS2, CPNE8, ANGPT1, PTTG1, PPP2R2D, SOHLH2, PPP1R42, TRIM71, TDP1,
PARP6, COL6A6, CYP2C8, DNAJC28, REC114, SLC16A1, AFG2A, CLIP3, HAUS3, PLK3, SPAG4, SLC10A1, CUTA, TMEM178A, TULP4, OCIAD1

Decreased expression (99):
RASGEF1C PCDHGA1 P2RX3 KCNJ2 TMEM196 ZNF469 NSG2 DNAH10 CD1D RPS27 TNNI1 MSC FLI1 ZNF230 USP50 C9orf152 ABI3BP SLC22A6 ASCL3 TMEM176A ABCC9 GREP1 ALKAL1 DPP7 ENKUR
MYPN SHC4 ICOSLG CD48 ACTL8 OR2A7 PLEKHG7 UPK3A ADAM21 ADRA1A FADS6 MAMDC4 UHRF1 DCAF12L2 ABI3 ABTB1 PSMB9 SLC17A8 CDK1 LTBP4 SLC27A3 MAF RPL34 BAZ1A CLDN1
ZNF740 RPLP1 SLC13A4 HSPB8 WDR88 YOD1 TTC27 TMEM266 TRAPPC2L HTR2B GARNL3 AFF2 BPNT2 TGFBRAP1 CCDC117 RGPD5 C10orf95 VSIG10L RPS28 MGAM CCDC194 MRO MACROD2 CD101 TBK1
KIAA0319 POU2F1 CCSER1 HS3ST4 PGM1 NSMAF RPL26 MPP1 ZKSCAN7 OSBP NBPF10 PCNT SPIN4 RPL37A SIK3 QKI SERTAD3 AADAT PDGFRA NMRAL1 CENPC MRNIP SOX8 DMAC2L

Gene list: LIMD1
LIM domains containing 1.  (NCBI Entrez Gene Database, 8994)
